MG-262-7068
Homo sapiens, Harmonizome dataset CMAP Signatures of Differentially Expressed Genes for Small Molecules

Set type: small molecule perturbation
Association: gene-small molecule associations by differential expression of gene following small molecule perturbation
Measurement: gene expression by microarray

Increased expression (99):
ADM, ALDH2, ALOXE3, ARG2, ASNS, ATF3, BAG3, BID, CASP7, CCN2, CDKN1A, CEMIP2, CHAC1, CHRNA5, CLK1, CLU, CRYAB, CSRP2, CXCL8, CXCR4, CYP39A1, DDIT3, DDIT4, DMRT1, DNAJA1,
DNAJB1, DNAJB4, DNAJB9, DST, DUSP1, DUSP2, FKBP4, FOS, GABARAPL1, GADD45B, HERPUD1, HMGCS1, HMOX1, HSPA1A, HSPA4, HSPA4L, HSPA6, HSPB1, HSPB8, HSPH1, ICAM1, IER5, IL11, IL17RB, IL33R,
IL7R, JUN, KDM7A, KRT6A, KRT6B, LGSN, LIPG, MARS1, MBOAT7, MERTK, MICB, MLF1, MRPL18, MSX1, NEAT1, NKIRAS2, OSBPL3, P4HA2, PGF, PLOD2, PMAIP1, PPARD, PPP1R15A, PUS3, RAI2,
RANGAP1, RFPL2, RND1, RNF6, RUNX3, SAT1, SCD, SERPINH1, SLC12A7, SLC1A4, SLC3A2, SLC7A11, SLC7A5, SQSTM1, STC2, TMEM97, TNFSF9, TRIM26, TSPYL2, UBB, UBE2D1, ULBP2, USPL1, ZFYVE9

Decreased expression (100):
- ABI3BP (ABI family member 3 binding protein)
- ACTR3B (actin related protein 3B)
- ASTE1 (asteroid structure-specific endonuclease 1)
- BCAR3 (BCAR3 adaptor protein, NSP family member)
- BHLHE41 (basic helix-loop-helix family member e41)
- BNC2 (basonuclin zinc finger protein 2)
- C11orf68 (chromosome 11 open reading frame 68)
- C11orf71 (chromosome 11 open reading frame 71)
- C2CD2 (C2 calcium dependent domain containing 2)
- CBX7 (chromobox 7)
- CHST2 (carbohydrate sulfotransferase 2)
- CLDN4 (claudin 4)
- CTDSP1 (CTD small phosphatase 1)
- CXADR (CXADR cell adhesion molecule)
- DEAF1 (DEAF1 transcription factor)
- DUSP4 (dual specificity phosphatase 4)
- ERN2 (endoplasmic reticulum to nucleus signaling 2)
- ESRP2 (epithelial splicing regulatory protein 2)
- FAM86B1 (family with sequence similarity 86 member B1 (gene/pseudogene))
- FBXO5 (F-box protein 5)
- FJX1 (four-jointed box kinase 1)
- FOSL1 (FOS like 1, AP-1 transcription factor subunit)
- FPGT (fucose-1-phosphate guanylyltransferase)
- FZD8 (frizzled class receptor 8)
- GALNT11 (polypeptide N-acetylgalactosaminyltransferase 11)
- GNB1L (G protein subunit beta 1 like)
- GRPR (gastrin releasing peptide receptor)
- GUCY1A1 (guanylate cyclase 1 soluble subunit alpha 1)
- H1-0 (H1.0 linker histone)
- H1-10 (H1.10 linker histone)
- H2AC6 (H2A clustered histone 6)
- HAS2 (hyaluronan synthase 2)
- HK2 (hexokinase 2)
- HMGA2 (high mobility group AT-hook 2)
- HOXA10 (homeobox A10)
- HOXA5 (homeobox A5)
- HOXB13 (homeobox B13)
- HPS6 (HPS6 biogenesis of lysosomal organelles complex 2 subunit 3)
- IL33 (interleukin 33)
- IMP3 (IMP U3 small nucleolar ribonucleoprotein 3)
- INHBB (inhibin subunit beta B)
- IRS1 (insulin receptor substrate 1)
- KIF20A (kinesin family member 20A)
- KIFC1 (kinesin family member C1)
- KLF10 (KLF transcription factor 10)
- KRT15 (keratin 15)
- LIF (LIF interleukin 6 family cytokine)
- LOC730101 (uncharacterized LOC730101)
- LPAR6 (lysophosphatidic acid receptor 6)
- MALL (mal, T cell differentiation protein like)
- MCM3AP-AS1 (MCM3AP antisense RNA 1)
- MNT (MAX network transcriptional repressor)
- MOGS (mannosyl-oligosaccharide glucosidase)
- MSL1 (MSL complex subunit 1)
- NREP (neuronal regeneration related protein)
- OSGEPL1 (O-sialoglycoprotein endopeptidase like 1)
- OTULINL (OTU deubiquitinase with linear linkage specificity like)
- P2RY2 (purinergic receptor P2Y2)
- P3H4 (prolyl 3-hydroxylase family member 4 (inactive))
- PACSIN3 (protein kinase C and casein kinase substrate in neurons 3)
- PALMD (palmdelphin)
- PCYOX1L (prenylcysteine oxidase 1 like)
- PEX11B (peroxisomal biogenesis factor 11 beta)
- PHLDA1 (pleckstrin homology like domain family A member 1)
- PLAU (plasminogen activator, urokinase)
- PLK1 (polo like kinase 1)
- PLPP3 (phospholipid phosphatase 3)
- PPM1H (protein phosphatase, Mg2+/Mn2+ dependent 1H)
- PRMT7 (protein arginine methyltransferase 7)
- PSRC1 (proline and serine rich coiled-coil 1)
- PTGFR (prostaglandin F receptor)
- PTK6 (protein tyrosine kinase 6)
- PTX3 (pentraxin 3)
- RANBP6 (RAN binding protein 6)
- RHOBTB1 (Rho related BTB domain containing 1)
- RIN2 (Ras and Rab interactor 2)
- RSAD1 (radical S-adenosyl methionine domain containing 1)
- SAC3D1 (SAC3 domain containing 1)
- SCO2 (synthesis of cytochrome C oxidase 2)
- SHROOM2 (shroom family member 2)
- SOX9 (SRY-box transcription factor 9)
- SPATA2L (spermatogenesis associated 2 like)
- SPRY1 (sprouty RTK signaling antagonist 1)
- SPRY2 (sprouty RTK signaling antagonist 2)
- ST3GAL1 (ST3 beta-galactoside alpha-2,3-sialyltransferase 1)
- TENM4 (teneurin transmembrane protein 4)
- TMEM187 (transmembrane protein 187)
- TNRC6B (trinucleotide repeat containing adaptor 6B)
- TNS3 (tensin 3)
- TOP2A (DNA topoisomerase II alpha)
- TRIB2 (tribbles pseudokinase 2)
- TRIOBP (TRIO and F-actin binding protein)
- TSPAN15 (tetraspanin 15)
- TUBGCP5 (tubulin gamma complex component 5)
- ZBED8 (zinc finger BED-type containing 8)
- ZMYM3 (zinc finger MYM-type containing 3)
- ZNF248 (zinc finger protein 248)
- ZNF302 (zinc finger protein 302)
- ZNF33B (zinc finger protein 33B)
- ZNF623 (zinc finger protein 623)
